Organism: Homo sapiens
Source: Enrichr library LINCS L1000 Chem Pert
Set type: genes differentially expressed after treatment with a drug or compound
Resource: https://clue.io/

Up-regulated or higher (179):
ABCC6, ABCD1, ACAT2, ACKR4, ACOT9, ADD3, AGBL2, AGFG1, AHCYL2, AKAP13, AKAP17A, AKAP9, AMZ2, ANXA7, ANXA9, AOX1, APBB2, APMAP, APOA1, ARHGAP28, ARL4C, ARNT, ASS1, ATM, ATP2A3,
ATP6V0A2, AURKA, BABAM2, BCAT1, BECN1, BEST2, BHMT2, BTD, C14orf93, C1QA, C1QB, C2orf72, C6orf120, C6orf62, C9ORF38, CA12, CA9, CACNA1D, CACTIN, CALM3, CCL18, CCNC, CCT6A, CD1B, CD86,
CDC14B, CDC25A, CDK10, CDO1, CES2, CLCN4, CMPK1, CNOT4, COL1A1, CORO1A, CPNE3, CREBL2, CS, CST6, CTAG2, CTNNA1, CUL4B, CXCL10, CXCL11, CYB5R4, CYP3A43, DAG1, DCTN5, DEXI, DHX32,
DKK3, DLG1, DLK2, DMWD, DNAJA3, DNPH1, DPT, DPY19L2P2, DRG1, DSG2, DUSP1, ELAVL4, ELK1, ENPP1, EPS8L1, ERBB2, ESRRA, F7, FAM117A, FAM50B, FBXL12, FBXO24, FGFR2, FKBP1B, FKBP3,
FLAD1, FLT1, FRMPD1, FUT6, GATA2, GHR, GINS3, GK, GNAQ, GNAS, GOLGA1, HDGFL3, HLA-DRA, HMGXB4, HMOX2, HNRNPL, HOXD3, HSPH1, IGHM, INPP1, IQGAP1, ITGA2B, ITGB4, KCNQ1, KEAP1,
KNOP1, KPNB1, KRIT1, L1CAM, LAMA3, LFNG, MAP3K4, MELK, MIF, MINDY1, MTERF3, MTF2, NAXD, NFKB2, NOTCH1, NPFF, NT5DC2, NXT1, PIK3R3, PLP2, PLXND1, PNP, PPIG, PPP1R3D, PRKACA,
PRKACB, PROS1, PTK2B, RETREG2, REX1BD, RXYLT1, SHTN1, SIRAL2, SKIC2, SLC14A2, SLC25A14, SLC35F6, ST6GALNAC2, STUM, TAF7L, TAF9B, TCP10L3, TEDC2, TMEM230, TMEM259, TMEM97, TNFRSF25, TOR1A, TRAK2, WASHC3,
WWC2, ZNF287, ZNF586, ZNF862

Down-regulated or lower (205):
AASDHPPT, ACTR2, ACVR1, ADD3, ADH5, ADSL, AGAP2, AIMP2, AKIRIN2-AS1, AKR1A1, ALG12, ALMS1, ALOX5AP, ALX3, ANK2, ANP32A, APRT, ARHGAP19, ARHGAP22, ARHGAP25, ARL3, ASAP3, ATG4A, ATMIN, ATP2A3,
ATP6V0E1, ATP6V1C1, ATP8A1, ATP8B2, ATP9A, AURKA, AVIL, B3GALT1, BAZ2A, BCR, BHLHE40, BICD2, BLCAP, BMP3, BPHL, C1orf56, CA4, CACYBP, CAD, CASKIN2, CBL, CCDC81, CCDC91, CCZ1, CD24,
CD247, CD52, CD81, CDC14A, CDC45, CDH6, CENPE, CFLAR, CHRNG, CLCA1, CLN3, COL4A3, COPS2, CRHR2, CYSLTR2, CYTH1, DCAF8, DCSTAMP, DDX31, DENND1C, DENR, DGCR6L, DLG4, DNAJC6, DUSP4,
EIF3M, EIF4G1, EIF5B, ENOPH1, ENTREP3, EPHB1, EPRS1, EPS8L3, ERAP1, FAM131B, FRMPD4, FUBP1, GABBR2, GAPDH, GFPT1, GM2A, GNAT1, GOLPH3, GPR65, GRIK1, GRM1, GRM5, H3C3, HADH, HAX1,
HBB, HDAC6, HEG1, HEMK1, HERC2P3, HHEX, HLA-DMA, HOMER3, HOXA2, HRH3, HSD17B11, HSPA13, HUS1, ID3, ID4, IER3IP1, IFNA14, IFNGR1, IFT122, IGFBP1, IL12A, IL1A, IL22RA1, ILK, IQGAP1,
ISG20, JPT2, KDM4A, KIF5B, KIR2DL2, KNL1, KRT10, LGI1, LILRA2, LINC01565, LPCAT4, LSM5, MAGOHB, MMP2, MNAT1, MPP3, MVB12B, NAV2, NCKAP1, NOSIP, NPAS2, NPHS1, NPHS2, NR2F6, NRCAM,
NRF1, NRP2, NTRK2, NUCB1, NUCB2, NUDT21, NUP133, NUP98, OAZ2, OR7E47P, P2RY14, PC, PCLAF, PCM1, PDE4DIP, PGGT1B, PIGV, POLR2E, PPFIBP2, PPP1CA, PPP2R5D, PRLH, PRPF40A, PRRC2C, PTGDR,
PTGER3, PTH, PYCR3, PYY, RFC2, RNMT, RUVBL1, SH3BP5, SHB, SLC13A4, SLC19A4P, ST8SIA3, TAF6, TAPBPL, TCERG1, TCF12, TCF3, TESK1, TIMP3, TMPRSS3, TOP2A, VIPAS39, WSB1, ZNF783, ZNF79,
ZNHIT2, ZNHIT3, ZNHIT6, ZRSR2, ZWILCH

Set: CPC018 SKB 24H-trichostatin a-10.0
